BRD-K09100418
Homo sapiens, Harmonizome dataset LINCS L1000 CMAP Chemical Perturbation Consensus Signatures

Set type: small molecule perturbation
Association: gene-small molecule associations by differential expression of gene following small molecule perturbation
Measurement: gene expression by L1000 assay

Increased expression (280):
GTPBP8, CMC2, DNAJC15, RXYLT1, FASTKD3, CD58, CKS2, C1D, TMEM184C, ANAPC10, NSL1, RMDN1, BCAP29, RAB8B, TMEM106B, LYRM2, SNRPG, ARL1, TMEM208, ETNK1, ZNF226, HPRT1, NSUN3, MYCBP, NTAQ1,
EMC8, TMEM106C, PPIC, COMMD8, ENY2, AP1AR, BBIP1, NUP54, ELP5, NDUFB7, CDKN3, PSMA6, MYL12B, EFCAB11, MAGT1, ATF1, NDUFA9, TMBIM4, ATP5F1E, CYP20A1, MRPS33, DECR1, GNG10, TIPRL, TMEM267,
IMPA1, ERH, SLC35E3, SEC23A, MAGEH1, CRIPT, COQ3, CYP2A13, TNP1, PIAS2, EMC9, AP3S1, MTF2, CNIH1, LYPLA1, DCK, FAM162A, KRAS, MLX, TANK, PYROXD1, PDSS2, MOCS2, GOLT1B, GEMIN8,
ZNF576, LSM6, PCGF1, DNAJC24, BET1, SNRNP27, NRN1, ERCC8, CGRRF1, CIAO2B, GPN3, GET3, KLF5, TFAM, WTAP, GMNN, CRADD, IFT52, PPIH, LYRM4, HOXA10, ITGAE, C1orf54, MPG, BMAL1,
TIGAR, RAB5IF, CD52, ZC2HC1A, LSM8, STAG3L4, LRRC40, DMAC2L, LIAS, HUS1, C17orf75, CAPZA2, GABARAPL2, FIS1, NDUFC1, CHPT1, SLC50A1, AKAP4, MED21, POLR1D, CNIH4, HSD17B11, RCN2, TCEAL1, ERO1A,
LYRM9, TSNAX, PRM1, SLC35A5, SMCP, G0S2, NUP37, ZSCAN12, ARL2BP, MRS2, MRPS31, MSR1, CRBN, ACTR6, PDP1, UNC50, CHKB, ARL5A, RPL26L1, HCFC2, AKIRIN1, ITGB3BP, PRKAG1, S100A13, YEATS4,
COMMD4, RHBG, GPR19, TFB1M, NME6, FPGT, PLGRKT, LEPROT, TTLL3, VAPA, TMEM50B, RAB31, ARL4A, UEVLD, CATSPERZ, SAR1B, ALG5, TRAPPC2L, EIF1AX, CIAO1, C1orf174, CTBS, HNMT, SYNJ2BP, WASHC3,
NDUFB4, MAGOHB, ACSBG2, FKBP14, SPRYD7, COX11, GINS2, DYRK4, PMS2P3, TIPIN, ORC4, TBC1D15, PTS, EIF1B, MAPKAPK5, ZCCHC10, RLIG1, CST8, MED7, STAM2, COQ2, CTTN, MED28, POU3F2, TRMT61B,
SGCE, EMC6, FASTKD1, PPP2R3C, COX7A2, MRPL13, NUDT6, PMS2P5, YBX2, NUBPL, OSBPL8, ZNF614, BBS10, SPX, NDUFB5, UQCR11, TTC33, GMFB, NDUFA2, CAMK2N1, SPTSSA, PSMG2, ZNF652, FERRY3, POM121L9P,
YAF2, OXSM, ELSPBP1, MAPKAPK5-AS1, LACTB2, TM2D1, NFU1, LAMTOR3, PHEX, NEK4, SDHAF3, COXFA4, SMPDL3A, TSLIG2, SELENOF, ODF1, TMEM165, SAP30, NIPSNAP2, EXOSC8, MRPL40, SLC25A32, FAM114A2, KRT33A, AKIP1,
MRPL34, ACTR10, PPCS, EXOSC9, RARRES1, POLR2J2, POP4, GLOD4, PIGH, BAALC, NIP7, SNAP23, SNAPC3, ANKRD7, MRPS28, PBK, SPATA6, DNAJB14, LRRC75B, MRPL52, SH3TC1, GIN1, UBA3, RAD51D, NRAS,
YJU2B, NDUFA5, KAT8, HESX1, SPATS2

Decreased expression (211):
HSP90AB1, HTATSF1, TIMELESS, JAK1, IQGAP1, GCN1, ECPAS, CDK2, FAM20B, DHX9, NUCLEOLIN, VCP, HNRNPU, PDCD11, EPRS1, TRIP12, GPR107, DYNC1H1, ABCF1, HUWE1, CCND3, ZNF609, UBR4, TPR, SAFB,
POU6F1, PITRM1, ZC3HAV1, CKAP5, PPME1, RRP1B, C2CD3, MAP4, ARHGAP1, MTOR, FYCO1, MDN1, HSPA4, PABPC1, TULP4, GNL2, PRRC2B, LARP4B, HNRNPM, SSRP1, AHNAK, PARP1, EIF4B, RERE, IK,
KDM1A, LRRC59, PPP1R10, PSMD1, HLA-B, IFNA10, ADAR, NASP, AP3B2, AARS1, MAD1L1, GOLGA3, RBM10, RSF1, SLC38A10, EIF4H, NOL9, CDH1, PRRC2C, AATF, CELF1, MAP4K4, CHD7, BMS1, HK1,
MLEC, ARHGAP17, MYOF, FAM168B, FNBP1, TUBB1, SPTLC2, SMARCAL1, KDM3B, EFCAB14, DHX57, DDX24, SLC39A2, MSL2, SEC14L1, PCNX1, SEC16A, PABPC4, EEF2, PDHA1, KIF13B, IFNA7, AP3D1, INPPL1, MAP7D1,
SAE1, PEX6, SART1, MDC1, ATP5F1B, EIF3D, HLA-C, CELSR2, KRT18, PLAA, LARP1, HCFC1, AFF1, GATAD2A, SF3B2, NUP98, CELSR1, PWP2, TFE3, SON, DNAJC13, UBAP2L, NPLOC4, ARID3A, CASC3,
CNOT1, EHMT2, PIK3CD, SPTBN5, SYNE3, DDB1, RPAP1, HOMER2, EP400, FLOT1, PYGL, NUDC, CYP26A1, CCT3, PRPF8, ZNF638, PNOC, PCBP1, SOX17, GTPBP4, TAPBP, PXN, PADI4, BRD7, SLAMF1,
TMEM109, MS4A2, PRKCI, EXOC2, KHDRBS1, ZBTB39, RBMY2FP, PRKD2, IGF2R, NEO1, GALNT10, DPP3, EFNA1, CLTC, KLF8, SPAG6, MAST3, XRCC5, CBX7, POLRMT, SRRM2, RANBP2, ANKRD34C, SPTAN1, KLC2,
SMARCC1, CLTB, SH3BP4, ESYT1, SIK3, XRCC6, TNC, SLC22A1, NUP133, TCF20, CBX5, HSPA12A, TSHB, TRIM26, FSCN1, FAF1, YLPM1, CHERP, AFG3L2, METTL13, HLA-A, NCOR1, RASGRP3, DCAF1, GAB2,
MTHFD1, TRIM21, LRPAP1, MGAM, JPT2, CEP164, TRAF2, FBL, SETD1B, TAP2, COG4
